Set: BRD-K82284644
Species: Homo sapiens
Database: Harmonizome dataset LINCS L1000 CMAP Chemical Perturbation Consensus Signatures
Set type: small molecule perturbation
Association: gene-small molecule associations by differential expression of gene following small molecule perturbation
Measurement: gene expression by L1000 assay

Increased expression (166):
LAPTM5 TMEM126B MAIP1 VASP C1QBP SPIN1 DPM1 CALD1 CDK6 PDSS1 LSM12 MRPS28 HAND1 UGT2B28 PNO1 MILR1 RIDA SUGCT DNAJA2 TPM4 EIF3M RB1 DCTN6 SNRPB2 H2AZ2
NTM CD69 TFB2M SPTBN1 NT5C3A BCCIP FTSJ1 HMHB1 SNTB1 ACTB CNN3 METAP2 ACTA2 GSR DSTN NIP7 CDH11 MYL12A RAP1A SNRPE FABP5 MED6 MRPL13 ZC3H15 SPIDR
EVI2A GNAI3 NAA15 PIBF1 RSL24D1 APIP HNRNPK RAB14 RPL26L1 ACYP2 UBE2NL PFN1 NXT1 MED28 BAALC PRDX3 CDK9 UBE2E1 SSR3 DARS1 ARRB1 NEUROD6 ARHGDIB TAF9 DNAAF2
ATP5F1C SDHB RIOX2 SPRR2B C19orf53 MYL12B IFNGR1 LDHA FAIM SKP1 POSTN DPF3 SDHD CHMP1B FAM216A AKIP1 SELENOT COA4 SNAI1 HOXA6 HSBP1 KRR1 LAMTOR5 SGCE LYPLA1
TMEM14A PLA2G3 CACNB4 RAB1A NMD3 RSRC1 SELENOF EEF1E1 RGS1 KMT5A IPO5 ARHGAP12 ACKR2 MATR3 NREP FDX1 PDCD5 MYL9 SLC17A9 HOXA4 MRPL39 ELAC1 OSM HHEX APOC2
HIKESHI NSA2 HTR1E RHOH AHR CA7 SRP72 RFTN1 CD53 LY6D MRPL57 MCFD2 WSB2 DSCC1 BCAS2 AKAP1 SPRY2 NRAS PTPRCAP SLC25A32 GTF2H1 XRCC4 NTAQ1 AK2 PPP2CB
TMSB4Y YBX3 THRAP3 TOMM20 SRP9 ZNF669 CNBP ID2 PDLIM3 LILRB4 SAMSN1 TPRKB APOC1 GET3 MRPL3 CEPT1

Decreased expression (214):
RBM6 TRIM68 KLHL22 ZNF266 PARP12 WAPL ZNF764 YY1AP1 URGCP ZBTB3 EZH1 C2orf42 SETD2 VPS39 EIF2AK2 TTC21B TMEM254 ZNF419 ZNF480 SAMM50 FOXJ3 SEMA4C ICMT INTS15 ZNF84
DDI2 TMEM109 ZRSR2 SPECC1L RETREG3 ZNF510 ARFGAP2 MCM3AP TMEM127 GON4L REPS2 GREB1 FAM111A FSCN1 FBXL7 KLRF1 IFT122 RBM10 BCL2L13 GAK DROSHA RIPK1 MDC1 RPA1 CRAT
PACSIN2 MLANA PPBP IP6K1 SETD4 GOLGB1 CFAP43 BTRC CCL5 AGO1 USP53 NOTCH2 TACC3 PSEN1 WARS1 SLCO5A1 COPZ1 CTCF ZNF391 SLC67A2 SF3B3 SLTM AAGAB GALNT11 OFD1
CNOT4 ACTR1A PMEL KLRD1 PF4 ZNF211 PARP16 FARP2 ST7 HERC4 CYB5R3 ZC3H14 BTD DMP1 CLSTN1 BRD8 CLGN CHD8 SEC16A ZNF839 STRADA DDX23 VPS37C OGFOD2 STK38
EPHX3 AACS TARP UGT8 PLEKHG3 SRRT GNRH1 CASC3 IL18RAP ZNF304 VPS41 SUSD5 TJAP1 DHX8 NAA60 LRP2BP MYBL1 ZNF142 SIDT2 GTF3C1 MAST4 ADPGK MC3R MTMR3 ZNF672
GOLGA3 ZBTB14 MAP3K4 GOLGA1 BCAN KDM4D KLHL18 ZNF767P TMBIM6 MCM5 PRSS16 TAP1 UBN1 TNN TBC1D30 PRPS1L1 CDK5RAP1 NCAM1 SYNRG ALOX12 HGSNAT SMIM14 IRF2 PIGG PI4KB
COBL GCC2 PI4K2A NUDCD3 ZBED1 MORC2 BRD1 TUBG2 SETDB1 NBL1 HARS2 BTN3A3 ZNF589 ORC5 TECPR2 KIFBP AKAP7 CCPG1 CDK11A KDM4A ZSCAN16 H2BC21 HDLBP ZMIZ2 AGO4
BMS1 VKORC1 HDAC4 ALMS1 CTPS2 OS9 EPRS1 FGFR3 PYHIN1 FOXJ2 KLRK1 PGAP3 DGS2 MUL1 HNRNPA1 NCKIPSD RLN2 CDK5RAP3 SCUBE2 OR2F2 B3GALT5 CDIPT CDK19 ZNF34 PICK1
ZNF268 GFOD3P FOXM1 ZSCAN32 BRS3 FAAH ADCK2 PTPN18 LANCL2 BANP TAF15 GLB1L2 GOSR1 MTMR1
